MCF7 PIRARUBICIN 10NM 24H
Homo sapiens, Enrichr library Sciplex Drug Perturbation Signatures 2025

Set type: genes differentially expressed after treatment with a drug or compound
Resource: https://jaspar.elixir.no/

Up-regulated or higher (499):
AATF, ABCA5, ABHD2, ABL1, ABLIM1, ABR, ADAM10, AFG2A, AGPAT3, AHCYL2, AK1, AKAP10, AKAP9, AMZ1, ANAPC10, ANKRD17, ANKS1B, ANXA2, APP, ARHGAP10, ARHGAP11B, ARHGAP26, ARL6IP1, ARMC9, ARMH3,
ARSG, ASAP1, ASPH, ASPM, ATP13A1, ATP2B1, ATP9A, ATRX, AUP1, BABAM2, BASP1, BAZ1A, BCAP31, BCAS4, BCCIP, BLTP2, BMP7, BMPR2, BPTF, BRAT1, BRCA1, BRCA2, BRIP1, CALCR, CALR,
CALU, CASK, CBFA2T2, CCAR1, CD24, CDPF1, CDR2, CDV3, CEACAM6, CELF1, CELSR2, CENPB, CENPE, CENPF, CENPP, CEP350, CFDP1, CHD3, CHD6, CHD7, CHLSN, CKAP5, CLDN4, CLEC16A, CLSTN2,
CLTB, CMBL, CMSS1, CMTM8, CNIH1, CNNM2, COA1, COG5, COL18A1, COMMD1, COMMD10, COX5B, COX6C, COX8A, CPT1A, CSE1L, CTBP2, CTSD, CTTNBP2NL, CYBA, DARS2, DCAF7, DCAKD, DDHD1, DHTKD1,
DHX9, DIP2C, DLG1, DMGDH, DNAJB6, DNMBP, DPH6, DPP3, DST, EARS2, EEF1A2, EEF2, EEIG1, EHMT1, EIF3A, EIF3E, EIF3H, EIF4B, EIF4G3, ELF2, ELOVL6, ELP2, EMB, EMC10, ENPP1,
EPS15, ERBIN, ERGIC3, ERMP1, EVL, EXD3, FAM193A, FANCD2, FBXL17, FBXL18, FBXO11, FEZ2, FHIP1A, FIGN, FLII, FOXK1, FOXK2, FTH1, FTL, FUCA2, FZR1, GAB2, GABPB1, GAPDH, GATAD2B,
GFPT1, GLG1, GNA12, GPD2, GPHN, GREB1, GRHL2, GSE1, GSK3B, GTF3A, HACD3, HAGH, HDGF, HEATR6, HECW2, HELLS, HERC4, HIVEP3, HM13, HMGN1, HNRNPUL1, HOMER2, HP1BP3, HSP90B1, HSPA5,
HSPA8, IFNAR1, IGF1R, IGFBP4, IGFBP5, IMMP2L, INTS2, IQGAP1, IREB2, ITGB5, ITPR2, ITSN1, ITSN2, KANSL1, KATNIP, KBTBD2, KCTD3, KDM6A, KIAA0232, KIDINS220, KIF18B, KPNA4, KPNA6, KRT18, KRT19,
KTN1, LARP1, LATS2, LLGL2, LMX1B, LPCAT1, LRP1B, LRP5, LRRFIP2, LSG1, MACF1, MACROD2, MAP3K21, MAP3K7, MAP7, MARCKS, MAVS, MBD5, MCC, MDM2, MDN1, MED12, MELK, METAP2, MGAT5,
MIS18BP1, MKI67, MORF4L1, MPG, MPHOSPH9, MPP2, MRPS21, MRPS25, MSL1, MSRA, MTDH, MTHFD1L, MTOR, MTSS1, MUC5B, MYO9A, NCAM2, NDC1, NDUFAF6, NDUFB9, NECAB1, NFATC3, NMD3, NOL11, NOS1AP,
NPM1, NRCAM, NRG3, NRIP1, NRP1, NSD2, NSMCE2, NUP153, NUP155, NUP160, P3H4, PABPC1, PAPOLA, PATJ, PBX1, PCDH9, PCMTD1, PCSK6, PDE8A, PDIA3, PDS5A, PGR, PHACTR2, PHF14, PHLPP1,
PHTF1, PHTF2, PICALM, PIEZO1, PIF1, PIK3R1, PKN2, PLEKHA5, PLK2, POLG2, PPCDC, PPIB, PPP1R12A, PPP1R13B, PPP1R21, PPP3CA, PRDX4, PRKCE, PRKCSH, PRLR, PRR11, PRUNE2, PSMD1, PTK2, PTPN12,
PTPRJ, PUM2, PUS7, R3HDM2, RAB22A, RAB30, RABEP1, RACK1, RANBP17, RAPGEF1, RARA, RASSF8, RBBP6, RBM15, RBMX, RBSN, RC3H1, RDH11, RERE, RFWD3, RGS17, RIGI, RLF, RNASE7, RNF115,
RNF213, RNGTT, RORA, RPL12, RPL15, RPL23, RPL29, RPL32, RPL34, RPL37A, RPL7A, RPL8, RPLP0, RPN2, RPS11, RPS12, RPS15, RPS18, RPS2, RPS29, RPS3, RPS6KA3, RPS8, RPSA, RRBP1,
S100A14, SAE1, SANBR, SART3, SASH1, SCAMP2, SCD, SCFD2, SCLT1, SDK1, SEC63, SEPTIN11, SERF2, SERINC5, SESN1, SESTD1, SETBP1, SETD3, SETDB1, SFPQ, SFT2D2, SFXN2, SGCG, SGMS1, SH3BP5,
SH3D19, SIDT1, SIMC1, SKA3, SLC25A43, SLC27A4, SLC37A3, SLC39A6, SLC4A10, SLC6A4, SLC7A1, SLC7A2, SLC9A2, SLC9A7, SMARCC1, SMC4, SMG6, SND1, SNTB2, SNX10, SNX29, SORCS1, SP3, SPRED2, SQLE,
SRBD1, SRRM2, SSBP2, SSR4, ST8SIA6, STARD13, STAU1, STK39, STX8, SULF2, SUMO2, SUPT16H, SUPT3H, SVIL, SYNE2, TAC4, TAF1D, TATDN1, TBC1D16, TBC1D31, TBC1D9B, TBK1, TBL1X, TCF3, TCFL5,
TENM3, TEX10, TFF1, THADA, THSD4, TK1, TLK1, TMBIM6, TMED10, TMED9, TMEM164, TMEM238, TMEM260, TMEM64, TMEM65, TMEM97, TNPO1, TNRC18, TPD52L1, TPT1, TRAM2, TRAPPC13, TRIM25, TRIM27, TRIM33,
TTC17, TTC3, TTF1, TUBB, TUBD1, TUBGCP5, UBE2E2, UBE2H, UBE3C, UBL3, UBR5, UGDH, UGGT1, URB1, USP32, USP34, USP6NL, UTP18, VANGL1, VAV2, VPS45, VPS8, VWA8, WASF2, WASL,
WDFY3, WDHD1, WDPCP, WDR43, WDR70, WIPI1, WNK1, WWC2, WWOX, XPO1, XPR1, YBX3, ZFAND3, ZHX3, ZMYM4, ZNF217, ZNF33A, ZNF43, ZNF609, ZNF804B, ZNF83, ZNHIT1, ZNRF3, ZRANB3

Down-regulated or lower (496):
AOPEP, ILF3, LOC112694756, FBXL20, ERCC1, RUSF1, LRP10, ENO1, LARP4B, CSTPP1, LRCH1, TLK2, HDAC8, YWHAZ, NEBL, PACSIN2, TRERF1, CSNK2A2, HDLBP, NCOA2, EEIG2, CCSER1, SENP5, TAF3, CALML5,
POLE2, DSG2, ZNF148, PPIG, GALNT1, SLC39A9, EPCAM, ATP6V0D1, VMP1, ARID1B, DCDC2, AP2B1, N4BP1, FRMD3, MAN1A2, SRGAP1, NELL2, PSMD6, MRPS34, PRKCI, SHISA9, GPATCH8, CHD1L, NOTCH3, RBM12B,
SETX, PHLDA3, RTF2, RABGAP1, B3GALNT2, MYL12A, POU2F1, TBL1XR1, TPBG, LARGE1, COXFA4, OS9, TTC28, ZC3H18, TXNIP, KDM5B, PLCB1, TLN2, FAM168A, NUCB1, CUX1, GRB2, TSC2, RUNX1, DDX6,
ISG15, NRBP1, PLEKHA8, SPAG9, CST3, ULK1, WIPI2, RPL28, GSTM3, INPP4B, ZFR, CYB561, FN1, PA2G4, IDI1, PTCD3, AZIN1, MPRIP, SREBF2, CBFA2T3, CREBBP, TTLL10, GTF2I, ARF4, INPP4A,
ZNF512B, RNF130, LURAP1L, UTRN, UGGT2, ARID4B, ATP6V0E1, ASXL1, NCKAP5, HMGCS1, GNPDA1, MYO5A, SLK, MAP2K4, DAZAP2, PTPRG, MED13L, RNF149, COL4A5, ITGAV, CLTC, BCL2, SPPL2A, EPC1, RNF216,
UVRAG, HSP90AA1, SKA2, PTEN, COP1, USP9X, CDK5RAP2, MVD, CHD8, IFI6, STX16, GPC1, WIPF1, UBTF, LRBA, PXDN, TBC1D10A, RAB40C, PFN1, JUP, VPS13D, MAPKBP1, RABGAP1L, HS6ST3, CD81,
AGFG1, KCNK1, ESR1, FOXA1, SEPTIN6, DDRGK1, ECT2, ZZZ3, PLXDC2, ITPRID2, BIRC6, ELOF1, KYNU, NR1D2, FOXO3, NPAS3, TM2D1, TRIM28, SBF2, PKM, HNRNPU, MINK1, RAB11FIP1, MAP4K5, KANSL3,
FHIT, NCOA3, CD2AP, PDZRN3, GLUL, VCL, HSPA1A, ZFHX3, TRIM56, PPM1D, ETF1, MROH1, VPS53, SNRPB, OPA3, LGALS3, RPS6KB1, NR6A1, ZNF703, NUDCD3, MBTPS1, KMT5B, PTMA, RPL31, ACAP2,
NAV2, ZNF791, STK38, RAD18, USP14, NF1, PHC3, ADIPOR2, ADAMTS19, VPS13C, PLEKHF2, NIPBL, SEC62, DSPP, EZR, KLHL8, PTPN23, MCM6, ETFA, RC3H2, VPS35, RCOR1, ENOSF1, SRGAP2, ZMYM2,
TTC19, MCL1, PPP2R3A, IFI27, CSRP1, MRTFB, GSR, KRT8, PIP4K2A, NAV1, DAPK3, MPZ, NR4A1, DYNLL1, CUEDC1, RGS6, PTP4A2, CDK19, SYNGR2, NAMPT, PTPN2, BMP2K, SLC39A11, PDE7A, RAD51B,
SPSB1, REV3L, CHST15, NAALADL2, PAWR, GPC6, APRT, LRPPRC, ADNP, ZNRF1, UBC, ZSWIM6, CEMIP2, MIDEAS, SMG7, PBX3, EPHA6, CYP20A1, PSME1, KPNA3, SPECC1, PEAK1, PARD6B, SPNS1, SRSF7,
GNAQ, DRC4, DTNA, FBP1, MCU, EIF5B, TAOK3, FAU, CFAP44, PCSK2, MAPKAPK2, MRPS18B, SNRPD2, PACS1, TOM1L2, NEDD8, NDUFAB1, ATP6V1A, ROCK2, YWHAB, ATP5F1B, LRRC58, EIF4A3, CAMSAP2, PHB1,
SEC31A, GLCE, ATIC, NUCKS1, PMEPA1, NUP58, AREG, RHEB, PCYOX1, FAM120A, GBE1, EIF2A, RTN3, LOC102724023, ERO1A, HMG20B, TBC1D22A, KIF21A, SDC4, MBNL1, XPO5, HCFC1, LNX1, CCNT1, NCOR1,
EIF2AK1, TFDP2, YWHAG, FOXJ3, CTCF, SLC1A5, ABCC3, ADCY9, DNAAF9, MSI2, BUD23, ARCN1, ZC3H4, PPIL2, MACROD1, CLPTM1, PRKCZ, FUT8, PARN, TRPM7, ZNFX1, MRPS27, EAPP, YWHAE, PMPCA,
INF2, HSPB1, AGAP1, DNAJB1, GINS2, PDCD4, FAM20B, CLIC4, CCNI, CTNNA3, KDM5A, DHFR, ATAD2, RPRD2, FGF13, DSTN, UBB, PARP14, SIRT1, ERH, EXOC4, MAML3, PSEN1, POTEF, FRYL,
DERL2, ATRNL1, UBA1, EIF4G2, GALNT6, FBXO28, BOD1L1, ABCC5, ACTR3, DIS3L2, ENAH, FKBP15, TPM4, TANC2, DCAF11, ITCH, NHERF1, PRKRIP1, FERMT2, TCAF1, NBEA, U2SURP, NAP1L1, NFAT5, TMEM184C,
ITGB1, CORO1B, RAB3GAP2, PTPRK, WAPL, ZDHHC7, WWP1, PGCKA1, ATOSA, TMPO, IBTK, SUGP1, STMN1, CAP1, GAN, RYBP, GNAI2, VASP, AKAP1, NHP2, GAREM1, HSPA9, NOP56, DENND1A, TLE3,
USF3, MARCHF7, WBP1L, SP100, RSL1D1, DDX27, CDC42SE2, HIF1A, RPL27, PPM1H, STK38L, TPM1, ANKS1A, MTCH2, GLYR1, APPBP2, CRK, GOLPH3L, SYAP1, NR2F2, HERC1, MSH3, SFTPA2, TJP1, GNAS,
CERS6, DLGAP3, KDM7A, NUP98, MALRD1, ACTG1, TOMM70, TBC1D5, TPI1, AKAP13, N4BP2L2, RHOA, WDR36, PRPF6, ARIH1, VEZF1, MYH9, BLTP3A, NME1, SMARCA2, CAPZB, PSMD12, STRBP, HACD2, HNRNPA2B1,
FBXO34, MYO1E, RAB31, RTN4RL1, TMEM209, LITAF, BCAS3, CDC42BPB, PCED1B, RPN1, CD63, ZNF652, TENT2, IPO9, MAPK6, EHBP1, MCCC2, OSBPL1A, DNAJC5, DHX15, RHBDD3
